Organism: Homo sapiens
Source: Harmonizome dataset Carcinogenome Chemical Perturbation Carcinogenicity Signatures
Set type: small molecule perturbation
Association: gene-small molecule perturbation associations by differential expression of gene following small molecule perturbation
Measurement: gene expression by L1000 assay

Increased expression (45):
- ZNF586 (zinc finger protein 586)
- KCTD5 (potassium channel tetramerization domain containing 5)
- GATD3 (glutamine amidotransferase class 1 domain containing 3)
- BMP4 (bone morphogenetic protein 4)
- PFKL (phosphofructokinase, liver type)
- GSTZ1 (glutathione S-transferase zeta 1)
- MAST2 (microtubule associated serine/threonine kinase 2)
- PWP2 (PWP2 small subunit processome component)
- PPP2R1A (protein phosphatase 2 scaffold subunit Aalpha)
- ZNF134 (zinc finger protein 134)
- LAGE3 (L antigen family member 3)
- ACLY (ATP citrate lyase)
- PECR (peroxisomal trans-2-enoyl-CoA reductase)
- ZNF211 (zinc finger protein 211)
- USP5 (ubiquitin specific peptidase 5)
- DNM2 (dynamin 2)
- SH3BP5 (SH3 domain binding protein 5)
- IDE (insulin degrading enzyme)
- UBE2G2 (ubiquitin conjugating enzyme E2 G2)
- ZNF587 (zinc finger protein 587)
- DGAT1 (diacylglycerol O-acyltransferase 1)
- PCBP4 (poly(rC) binding protein 4)
- NUTF2 (nuclear transport factor 2)
- FLNA (filamin A)
- UBE2M (ubiquitin conjugating enzyme E2 M)
- CNRIP1 (cannabinoid receptor interacting protein 1)
- TRIM28 (tripartite motif containing 28)
- KAT6B (lysine acetyltransferase 6B)
- TRPM2 (transient receptor potential cation channel subfamily M member 2)
- FAM3A (FAM3 metabolism regulating signaling molecule A)
- ZNF665 (zinc finger protein 665)
- CYP4F12 (cytochrome P450 family 4 subfamily F member 12)
- ZIM3 (zinc finger imprinted 3)
- SNAPC2 (small nuclear RNA activating complex polypeptide 2)
- APOE (apolipoprotein E)
- ZNF419 (zinc finger protein 419)
- ZNF606 (zinc finger protein 606)
- CHMP2A (charged multivesicular body protein 2A)
- SFMBT1 (Scm like with four mbt domains 1)
- ZNF551 (zinc finger protein 551)
- SH3BP1 (SH3 domain binding protein 1)
- FAM111A (FAM111 trypsin like peptidase A)
- TLCD3A (TLC domain containing 3A)
- LSM14B (LSM family member 14B)
- TCFL5 (transcription factor like 5)

Decreased expression (23):
TIMP1, TXNDC9, KIF14, CCNB1, BASP1, MRPS2, UNC50, CD58, PAEP, SEC16A, DSG2, CD81, PPP1R26, PTPRM, BAG3, PIERCE1, GALNT14, UBAC1, CAMSAP1, MREG, PITPNC1, WDR37, TIPARP

Set: CRCGN016_MCF10A.TP53.M_24H:F17
BRD-K88965984 33.66 um perturbation at 24 h in MCF10A.TP53.M (Carcinogenome)
